Genes Up-Regulated In NES144 Changed Genes In Cerebellum Of 4 Mon A39 HD Mice GSE3248
Homo sapiens, Enrichr library HDSigDB Human 2021

Study: GSE3248
Set type: gene signatures collected for Huntington's disease research
Resource: https://www.hdinhd.org/

Genes (11):
ALCAM BASP1 CALB2 CBX4 CDKN1C CIDEA HSPA2 MARCKS PSME1 RPL37 UCHL1
